Organism: Homo sapiens
Source: Harmonizome dataset LINCS L1000 CMAP Signatures of Differentially Expressed Genes for Small Molecules
Set type: small molecule perturbation
Association: gene-small molecule associations by differential expression of gene following small molecule perturbation
Measurement: gene expression by L1000 assay

Increased expression (127):
1060P11.3, ABCC5, ABHD4, ACSL3, ADM, AKR1B10, AKR1C1, AKR1C2, ALDOC, ATP1B1, ATP2B1, BCAP31, BMP7, BRD2, BRD4, CA2, CBR3, CCND3, CD24, CHPF2, CHST11, CKAP4, CLEC3B, CLU, CNOT4,
COL4A5, COXFA4L2, CRABP1, CREB3L2, CSGALNACT1, CUX1, DNAJB9, EFHD1, EPAS1, EPCAM, EPHX1, FADS2, FAM117A, FASTKD5, FN1, FOSL1, FTH1, G6PD, GABARAPL1, GABRE, GADD45A, GCLC, GCLM, GFPT1, GULP1,
HBB, HBD, HERPUD1, HIC2, HMGCS1, HMOX1, HSP90B1, HSPA1A, HSPA5, HSPA6, HSPH1, HTATIP2, IDS, IGF2BP3, IGFBP5, INSR, JAG1, KDM3A, KRT6A, LAMP1, LBH, LIPG, LPIN1, MAFG, MAP1A,
MAP1LC3B, MAP7, ME1, MFAP5, MIR22HG, MKNK2, MSMO1, NIBAN1, NPTX2, NSDHL, OSBPL2, P4HA2, PCDH17, PCDH9, PRNP, PSAP, PSME4, PTHLH, QPRT, RABEP2, RGCC, RIOK3, RIT1, RNF24, RRBP1,
SAT1, SCPEP1, SEC14L1, SEC62, SERTAD2, SIK3, SLC2A1, SLC5A3, SLC6A8, SLC7A11, SON, SPAG9, SQLE, SQSTM1, STC1, STX1A, TGM2, TIMP3, TMEM41B, TOP1, TUBB2A, TXNL4B, TXNRD1, USP47, XIST,
YPEL5, ZNF12

Decreased expression (142):
ABLIM1 ACSL5 ACTN1 ADD3 AGR2 APEX1 ARMCX2 ASF1B ASPM BASP1 BDH1 BEX3 BIRC5 BUB1 C1QBP C2CD5 C3 C7 CCNA2 CCNB2 CCNF CDC20 CDC42EP3 CDC45 CDK1
CDK4 CDKN2C CDKN3 CELF2 CENPA CEP55 CFB CFI COA1 CP CXCL12 DCPH1 DHFR DLGAP5 DMAC2L DNPH1 DUT DYRK4 EIF5A ELF3 ELP5 ESR1 FAM216A FKBP3 FOLR1
GATM GINS1 GJA1 HAUS4 HMGB2 HMMR HNMT IFITM2 IFITM3 IGFBP7 IMPDH2 IPO4 ITGB3BP KIF14 KIF20A KIF2C LAPTM4B LGR5 LIG1 LMNB1 LSM2 LSM6 LYPLA1 LYSET MAD2L1
MARCKS MAT2B MELK MRPL15 MUC16 MYB NBN NEK2 NHP2 NMU NR2F1 NR2F2 NREP NRIP1 PAFAH1B3 PBK PCLAF PLAAT4 PLK1 PLK4 PLS1 POLE2 PRIM1 PSPH PTGDS
PTTG1 RBM3 RFC3 RGS1 RGS10 RHOBTB3 RMND1 RNASE4 RNASEH2A RPIA SDHAF3 SPC25 SPDEF SPDL1 SRSF7 STMN1 STUB1 TACSTD2 TFF1 TFF3 TFPI2 TIMM9 TMEM126B TMEM176A TMPO
TOP2A TOX TPX2 TRIP6 TRMT5 TSEN2 TSPAN6 TUSC3 TYMS TYRP1 UBE2C VRK1 WFDC2 XBP1 ZBTB20 ZNF22 ZWINT

Gene list: BRD-K33551950_R2146_MCF7_24.0_h_10.0_um
